# GSE252826 3 V 1 PREDNISONE MOUSE

Organism: Mus musculus
Source: Enrichr library RummaGEO DrugPerturbations 2025
Set type: genes differentially expressed after treatment with a drug or compound
Resource: https://rummageo.com/

Up-regulated or higher (8):
Ephb3 Ndnf Gpr119 Carmil3 Uchl1 Ccnd2 Afmid Ckb

Study: GSE252826
